# TP53 (DataSet_01_31)

Organism: Homo sapiens
Source: KnockTF
Method: differential expression after knockdown or knockout of a transcription factor or cofactor; direction is not given

Most changed genes, in the source's order (500):
TP53, MSR1, FOS, SEMG1, SLC13A1, MEOX2, MMP15, GSTA1, GRIA3, DDB2, FLT3LG, FOSL1, FOSB, SLC30A3, LIF, CCL20, CEL, TTYH1, CORIN, SERPINF1, KRT19, PLA1A, KLRF1, B3GALNT1, EGR1,
DST, CELA2B, LGSN, KRT13, H4C13, CES1P1, NEFM, FOXA2, CCN2, POU2F3, OXT, PDLIM4, NRXN3, SVEP1, GADD45B, PIK3CG, HOXD13, FRK, CLEC10A, EPB41, LPA, PPP1R1A, RAB9BP1, FAS, MMP28,
SFXN3, CD83, MT1G, F3, CRYAB, TFPI2, GLS2, ACTA2, DKK1, PLAAT3, ACHE, QPRT, ADAM8, INPP5D, CLDN3, HLA-DRA, AGTR2, SELENBP1, TNFAIP3, ESRRB, GALR1, IER3, CTSS, CXCL10, PTGS2,
IFIH1, EPYC, TP53I11, GAB2, SREBF1, SLC16A7, MAGEA1, ATF3, CXCL2, KCNH6, PCYT1B, TULP1, PPBP, ST8SIA1, PRSS3, RGS9, SIGLEC8, CRLF1, OVOL2, CDH10, CTSF, SLC4A8, NSG2, MYOM2, IGF1,
TSHR, MTMR7, IL10, SNTG2, CXCL1, STAR, UTS2, ECEL1, GAL3ST1, NNAT, CCL25, MDFI, S1PR4, ARSL, TPSD1, SLC4A1, MAFF, HNF1B, CCL2, DKK2, ABCC9, BCL2A1, SLC6A11, AP1M2, CA4,
FTCD, RRP9, SLC22A7, UGT2B4, PAK2, ZMAT3, DNASE1L2, MSH4, PTPRT, CALML5, F2RL2, IRS2, SYN1, CACNG5, MUC4, ITM2A, FCN2, EMP1, ADGRG1, POU4F3, NHLH2, FRS2, RIT2, CACNG2, CASS4,
KCNK15, HLA-DQB1, PYY, RPL38, KLK12, FBXO22, CCDC68, SLC4A5, PPEF1, GSTM4, GPR162, PBOV1, PBLD, CALCRL, IL4R, CDKN1A, FBXO24, ELANE, PRG4, PYGM, DRD1, KERA, LCK, CST6, CCN4,
SMPDL3B, CHAT, PLEK, P2RY13, RPS27L, AADAC, CDH17, NHERF2, TEX13B, USP29, CDH7, CIITA, LCAT, RHO, PTCH2, HOXB8, TNFRSF17, NINJ2, MIA, ALOX12B, BIK, PCDH12, AP1G2, PTX3, SEMA3E,
THBS1, ELAVL2, KCNA5, ST3GAL1, PTPN22, CNN1, ESM1, GPR25, GCG, INSL3, JUNB, GPR37L1, KRT12, PATJ, PRMT8, EPHA3, OLFM1, P2RX3, FGF20, LEP, CCN1, KCNV1, DUSP1, GGTLC2, MSMB,
RAC2, SOX21, PKD2L2, PEX11A, F2RL3, NPC1L1, TNFSF18, PLXDC1, DNAJC15, SERPINA3, ENPEP, PAX7, FDXR, ITGA7, WIF1, MME, S100G, CD96, CCL8, CPB2, CYP3A5, CFHR2, KCNH1, POU3F2, AEBP1,
PDE6H, CDKL3, NEU3, FST, MYOF, EPHA1, MAG, BAX, TEX14, DGAT1, PTHLH, F11, NCR2, OR1D5, PLSCR2, TGM1, LRRC3, LAMP3, SLC6A6, CASP5, CD163, UGT2B17, TFAP2B, IL32, EMCN,
UCN, GHRHR, TLL1, SLC12A1, SST, TF, PBX1, IL15RA, COL3A1, PRELID3A, SEMA6B, SNCAIP, USH2A, GABRA3, ACP5, CYP4B1, H4C11, MOG, BHMT2, IL12RB1, RBKS, LGALS13, VCAM1, PDE6C, KCNQ1DN,
ENDOU, MMP1, PDK1, GP9, TRIM17, IFNAR1, CXCR5, TRHR, KLRD1, SLC24A1, CD74, TKTL1, PDGFRA, HTR3B, ZNF211, HSPA6, SERPINC1, HAPLN2, RFPL1, GRM5, FGF9, CRYGD, LCOR, DNASE2B, EPN1,
CLDN7, CSHL1, MST1R, BDKRB2, TFF3, FXYD1, H2BC21, PLN, CD69, CD1B, KLRC3, DPF1, EXTL1, EPCIP, PFKFB3, GRIK2, LY6G6E, NEDD9, KRT5, NEUROD1, FN3K, ICAM2, GML, CD38, SSTR3,
CDX4, CST5, IKZF3, CYP4F8, CLCA4, SCEL, MS4A3, TBX1, HTR1B, LRP1B, HAND1, GADD45A, EFEMP1, APBA1, DUSP4, SLC24A3, LIMK1, PADI4, CDC42SE1, CCR5, GJC2, BTN1A1, PLA2G1B, TBL1X, TEX13A,
HRK, HAND2, SAXO6, CCR1, FOXC2, P2RX7, ALLC, AKAP5, OVOL1, CRB1, ZIC1, VDR, ICAM5, PLAAT4, IMPG1, EFNA1, PF4, LMAN1, IRAK3, TNFRSF9, NTN3, PLXNB3, CCND2, OAS3, OCA2,
JUN, HIGD1B, KCNN3, ACTN2, CD72, TP73, RAG1, TNFRSF10B, INPP4B, S100A1, KLRC4, CHI3L2, FCN3, LAMC2, TEK, JAK2, TUBA8, RYR2, F10, RRAD, PDC, PRKCB, ST6GALNAC2, CLDN18, IGFBP3,
MYL2, LHCGR, BCL2L10, NR0B1, ANXA13, LILRA2, CMKLR1, COL1A2, SYCP2, C8B, ALOX5, CD79B, SLC27A5, TRIM8, ENTPD2, IL1R2, CDH5, CLEC1B, ZNF135, ITGB4, CX3CR1, MGAT4C, PRDM13, PRL, ROBO3,
IGSF6, TINAGL1, COL7A1, CD37, SCN7A, PTK6, TAAR5, C1S, RGS10, RAMP1, CCNA1, PROM1, NKX2-8, CD19, DMRT1, FUT9, EXOSC1, IL18RAP, OPN1SW, DUSP6, ADAMDEC1, GJB5, OR7A17, GDNF, CDK6,
VIPR2, NOX4, COL9A1, TULP2, CD86, MYH11, FGF21, KLF8, LSS, CDH9, PPP1R15A, CYTH3, DNALI1, ACVR2B, GFRA2, RHAG, RLBP1, MBL2, SPTA1, ITIH1, SLC2A4, TNP1, MAPK4, FDFT1, TGFB1
